Organism: Homo sapiens
Source: Harmonizome dataset Tahoe Therapeutics Tahoe 100M Perturbation Atlas
Set type: drug perturbation
Association: gene-drug perturbation associations by differential expression of gene following drug perturbation
Measurement: gene expression by RNA-seq

Increased expression (100):
- FN1 (fibronectin 1)
- AKAP12 (A-kinase anchoring protein 12)
- LSAMP (limbic system associated membrane protein)
- HSP90AB1 (heat shock protein 90 alpha family class B member 1)
- FNDC3B (fibronectin type III domain containing 3B)
- FMNL2 (formin like 2)
- EEF2 (eukaryotic translation elongation factor 2)
- MSI2 (musashi RNA binding protein 2)
- RPL3 (ribosomal protein L3)
- FLNA (filamin A)
- CHST11 (carbohydrate sulfotransferase 11)
- SREBF2 (sterol regulatory element binding transcription factor 2)
- CADM1 (cell adhesion molecule 1)
- CSDE1 (cold shock domain containing E1)
- RACK1 (receptor for activated C kinase 1)
- SLC39A11 (solute carrier family 39 member 11)
- SEPTIN9 (septin 9)
- IGFBP3 (insulin like growth factor binding protein 3)
- VIM (vimentin)
- BACE2 (beta-secretase 2)
- EHBP1 (EH domain binding protein 1)
- DIP2C (DIP2 acetate--CoA ligase C (putative))
- AKT3 (AKT serine/threonine kinase 3)
- SPTBN1 (spectrin beta, non-erythrocytic 1)
- FHIT (fragile histidine triad diadenosine triphosphatase)
- CNIH3 (cornichon family AMPA receptor auxiliary protein 3)
- LDHA (lactate dehydrogenase A)
- INPP5F (inositol polyphosphate-5-phosphatase F)
- LOC112694756 (uncharaterized LOC112694756)
- IGF2BP2 (insulin like growth factor 2 mRNA binding protein 2)
- DENND1A (DENN domain containing 1A)
- SFTPA2 (surfactant protein A2)
- CXCL8 (C-X-C motif chemokine ligand 8)
- DHFR (dihydrofolate reductase)
- PPFIA1 (PPFI scaffold protein A1)
- LRMDA (leucine rich melanocyte differentiation associated)
- EIF4G1 (eukaryotic translation initiation factor 4 gamma 1)
- IGFN1 (immunoglobulin like and fibronectin type III domain containing 1)
- CTBP2 (C-terminal binding protein 2)
- ZMIZ1 (zinc finger MIZ-type containing 1)
- PRRC2B (proline rich coiled-coil 2B)
- SBF2 (SET binding factor 2)
- PPFIBP1 (PPFIB scaffold protein 1)
- NOTCH2 (notch receptor 2)
- TNNC1 (troponin C1, slow skeletal and cardiac type)
- UBE2O (ubiquitin conjugating enzyme E2 O)
- ERO1A (endoplasmic reticulum oxidoreductase 1 alpha)
- RAB7A (RAB7A, member RAS oncogene family)
- ITPR1 (inositol 1,4,5-trisphosphate receptor type 1)
- CDK6 (cyclin dependent kinase 6)
- PLEC (plectin)
- MAML3 (mastermind like transcriptional coactivator 3)
- CA8 (carbonic anhydrase 8 (inactive))
- ABTB2 (ankyrin repeat and BTB domain containing 2)
- PTTG1IP (PTTG1 interacting protein)
- HPCAL1 (hippocalcin like 1)
- HELZ (helicase with zinc finger)
- SOD2 (superoxide dismutase 2)
- PRELID2 (PRELI domain containing 2)
- TMTC2 (transmembrane O-mannosyltransferase targeting cadherins 2)
- EYA1 (EYA transcriptional coactivator and phosphatase 1)
- PUM1 (pumilio RNA binding family member 1)
- DYNC1H1 (dynein cytoplasmic 1 heavy chain 1)
- TRIM33 (tripartite motif containing 33)
- TPI1 (triosephosphate isomerase 1)
- GNAI3 (G protein subunit alpha i3)
- ENO2 (enolase 2)
- RAD51B (RAD51 paralog B)
- DST (dystonin)
- SERPINA3 (serpin family A member 3)
- RBPJ (recombination signal binding protein for immunoglobulin kappa J region)
- NDUFA10 (NADH:ubiquinone oxidoreductase subunit A10)
- IMMP2L (inner mitochondrial membrane peptidase subunit 2)
- CAP1 (cyclase associated actin cytoskeleton regulatory protein 1)
- GPRC5A (G protein-coupled receptor class C group 5 member A)
- TPM3 (tropomyosin 3)
- KDM5B (lysine demethylase 5B)
- SMG1 (SMG1 nonsense mediated mRNA decay associated PI3K related kinase)
- NLGN1 (neuroligin 1)
- RPL4 (ribosomal protein L4)
- OGT (O-linked N-acetylglucosamine (GlcNAc) transferase)
- ZCCHC7 (zinc finger CCHC-type containing 7)
- RERE (arginine-glutamic acid dipeptide repeats)
- HNRNPU (heterogeneous nuclear ribonucleoprotein U)
- SCD (stearoyl-CoA desaturase)
- NRG3 (neuregulin 3)
- FAM13A (family with sequence similarity 13 member A)
- ATP1A4 (ATPase Na+/K+ transporting subunit alpha 4)
- MKRN1 (makorin ring finger protein 1)
- TOMM20 (translocase of outer mitochondrial membrane 20)
- VAT1 (vesicle amine transport 1)
- NFE2L1 (NFE2 like bZIP transcription factor 1)
- EGLN1 (egl-9 family hypoxia inducible factor 1)
- ARHGAP5 (Rho GTPase activating protein 5)
- TCF20 (transcription factor 20)
- IL1RAP (interleukin 1 receptor accessory protein)
- UBE2E2 (ubiquitin conjugating enzyme E2 E2)
- G3BP2 (G3BP stress granule assembly factor 2)
- LPP (LIM domain containing preferred translocation partner in lipoma)
- LDLRAD3 (low density lipoprotein receptor class A domain containing 3)

Decreased expression (100):
GAPDH MT2A RPS6 TXNRD1 CENPF CD44 RPLP1 ANKRD1 SQSTM1 ABL2 FMN1 HSP90AA1 ANKRD28 TM4SF1 RUNX1 STAT1 ASPM ALCAM SPAG9 TENM1 TFPI2 ICAM1 RPL38 HSP90B1 TPT1
TOP2A RPLP2 RPS2 MTPN CCND1 NUCKS1 LRRTM4 EXT1 KIF4A MAP1LC3B YBX3 WSB1 RPS8 MAP4 RPL32 CENPE ERBIN ACTG1 CALM2 IL6ST ASAP1 RPL28 ARL6IP1 RPL9 EXOC6B
TP63 ERC2 B2M ELL2 ASPH ANXA2 FRMD5 HMMR SMC4 PCNX4 RPS23 MSN DCBLD2 ACTR2 PLAUR SEPTIN7 TMSB10 CEP128 MT1X GSTO1 RPS15 ITGA2 RPS21 GBE1 MKI67
PARP14 MYCBP2 RPS5 TUBB6 SNX24 FBXL17 PNRC1 RPL17-C18orf32 FRMD4A PPP2CA NAALADL2 SCAF11 FBXO32 CAPZA1 PITPNC1 ANLN ROCK2 RPS16 NKTR SERPINE1 SAMD9 SCLT1 TPX2 CELF1 MED13

Gene list: Imiquimod (hydrochloride)_SK-MEL-2
Imiquimod (hydrochloride) perturbation in SK-MEL-2 cell line (Tahoe Therapeutics)
